# Amsacrine_NCI-H1573

Organism: Homo sapiens
Source: Harmonizome dataset Tahoe Therapeutics Tahoe 100M Perturbation Atlas
Set type: drug perturbation
Association: gene-drug perturbation associations by differential expression of gene following drug perturbation
Measurement: gene expression by RNA-seq

Amsacrine perturbation in NCI-H1573 cell line (Tahoe Therapeutics)

Increased expression (100):
GRAMD1B, CES1, THSD4, FAM13A, CEMIP, PLEC, MYH9, MCL1, PDE4D, TSC22D2, SPAG9, KMT2E, KCNMA1, MACF1, SLTM, SEMA3C, TOP1, UBA6, FTH1, HIVEP2, GSK3B, ANKRD11, BCAR3, LOC112694756, SMAD3,
PHLDA1, HSP90B1, DYNC1H1, EGFR, P4HB, RBPJ, ELL2, DTNA, RUNX1, HSP90AA1, APLP2, PITPNC1, RNF145, TBC1D22A, SAMD4A, ATP13A3, TNFAIP8, ATP11A, MAP4K4, SHANK2, MYOF, HYOU1, SIPA1L1, EEF2, DOCK5,
HELZ, MSN, PTPN12, BRD2, CSNK1A1, INTS6, ANKRD37, ITGA2, PM20D1, NFKB1, IMMP2L, FAT1, LRBA, PCBP2, FNDC3B, ETS1, CSNK1E, GCLC, SHB, FHIP1A, PTK2, VEGFC, KDM6A, PDE8A, HERC4,
SON, HMGA2, NEDD4L, NPAS2, HILPDA, TRAPPC9, SCEL, PPP6R3, NPTN, JMJD1C, NFAT5, ATP1A4, TRIP12, HUWE1, OGT, EPAS1, YAP1, MAP3K20, SVIL, ITGB1, NFKBIA, FLNA, TANC2, HSP90AB1, MED13L

Decreased expression (100):
TMSB10, TPT1, ERO1A, LRP1B, TXNRD1, LAMC2, AKR1C1, GAPDH, ASPH, SLC38A1, B2M, PTGS2, PTPRM, CEACAM6, RPL35A, LMO7, MYL12A, RPS24, S100A10, CEACAM5, EFNA5, HSPA5, RPL34, ACTG1, ZMYND8,
RPS3, ATP1B1, ANKRD10, TMTC2, CAV1, PTMA, PATJ, SEMA4B, RPS25, STAT1, RPS8, HLA-B, SCD, IFI6, TRIM56, CST3, GPRC5A, GM2A, LAMB3, EIF1, CD55, EGR1, PARP14, NCOA7, COXFA4L3,
FTL, RPL31, ACSL3, KRT7, SPTSSA, ANKLE2, RPS27A, S100A6, RPL37, EIF2AK2, ZBTB20, AGR2, CYP24A1, GNAS, S100A11, LDHA, RPS29, RAB27B, ARL6IP1, RAD21, NSUN6, AREG, CXCL8, S100A9, RPLP1,
ADGRF1, RPL26, IER3, RPL37A, RPL11, RAB1A, RPL30, BTG1, TKT, RPL19, SMIM31, RSL1D1, YWHAB, RPS27, RPL36A, RIGI, PLSCR1, KPNB1, ELF2, ARHGAP5, ARPC2, PJA2, ANKRD12, LPP, PGK1
